Cell-essential genes in SUIT-2
Homo sapiens, BioGRID ORCS

Genes with a Scaled Bayesian Factor (BF) greater than 0 were identified as fitness genes (hits) for this cell line in this CRISPR screen. The modified BAGEL analysis computed gene-level BFs by the sgRNAs by averaging them instead of summing them. A 5% FDR threshold was used.

Cells: SUIT-2 (Pancreatic Cancer Cell Line)
Setup: Timecourse, 14 Days
Phenotype: cell proliferation
Library: Human CRISPR Library v.1.1 (CRISPRn, knockout, Cas9)
Format: Pool, negative selection
Genes scored: 17995
Analysis: BAGEL
Hit criterion: Score.1 (Bayes Factor) > 0.0
Study: Behan FM (2019), PMID 30971826

Hits (1539):
POLR2K, LCE1E, USP17L5, MFAP1, POLA2, PSMG4, KIF11, PPP2CA, SPOUT1, RPLP2, PDPK1, COPB1, BIRC5, ALG2, PSMA1, METAP1, H2BC7, RANGAP1, RPS15A, MED11, PAFAH1B1, GTF2B, KIF18A, WEE1, GINS4,
ATP6V0D1, GTPBP4, MED6, EIF3B, RPL11, POP5, IARS1, POLR3B, RPL19, RPS4X, TMED10, TOP2A, RACK1, DTL, ARF4, IPO11, NOP58, KRAS, DBR1, USP39, TSLIG1, PRELID1, PSMB4, DAD1, PRPF31,
THOC2, NUBP1, CSE1L, PUF60, RPA3, WDHD1, TRAPPC3, SPC24, ATP2A2, CCT6A, DHX37, NAA38, DDOST, SRSF7, SRP19, EIF1AX, UBE2I, NOP16, SRSF2, NUP155, PRMT1, COPB2, GMPS, PSMB6, GPN2,
MAD2L1, MYC, SF3B5, CKAP5, FAM86B1, DEFB114, HNRNPL, PSMD11, TUBB, EIF3G, HMGCS1, RPA1, IPO13, DYNC1I2, PPWD1, RPL23, H2BC9, VPS25, RPS23, RPS11, POLR2H, RPL12, PRPF19, CCT3, YRDC,
YARS1, UBL5, UBA52, SRSF3, SRP54, SOD1, SNRPG, SNRPF, SNRPE, SNRPD3, SNRPA1, SF3B3, SARS1, RUVBL2, RRM1, RPS7, RPS3, RPS29, RPS28, RPS20, RPS19, RPS18, RPS15, RPS12, RPL8,
RPL6, RPL5, RPL37A, RPL34, RPL31, RPL30, RPL3, RPL27A, RPL23A, RPL21, RPL18A, RPL17, RPL15, RPL13, RGPD6, RCC1, RAN, PSMC3, PSMB1, PSMA6, PSMA3, PRPF38A, POLR2B, POLR2A, POLD1,
PHF5A, PHB2, PHB1, NPIPA5, SNU13, NEDD8, NARS1, MAT2A, LRR1, KIF23, HSPA9, GINS1, EIF4A3, EEF1A1, DHFR, DHDDS, DARS1, CDC27, CCT4, BCL2L2-PABPN1, BANF1, ATP6V1A, ATP6V0C, TCP1, PLK1,
SPC25, SBDS, COPS5, HEATR1, POLR1F, ABCE1, LYRM4, RPS14, CIAO3, KCTD10, LSM3, CDC5L, PRELID3B, SF1, AURKB, ANAPC10, LSM5, SNRPD1, MED20, CTDP1, POLR2F, ENY2, RPS8, RIOK1, EIF3F,
EEF2, PPAN, RTF2, TICRR, POLR2G, CCNK, ALG1L1P, CCT8, XAB2, RPL36, PSMA2, DDX56, NPLOC4, MARS1, WDR33, EXOSC6, XRN2, ORC6, TRMT112, DTYMK, PRAMEF6, TRNT1, WDR43, MCM7, ERCC3,
LTO1, PCNA, MDN1, SF3B6, RRN3, LSM2, HNRNPK, ARIH1, CRNKL1, UXT, RBM14, MCM3AP, CPSF3, GGPS1, SF3B4, RPLP1, PLK4, POLR3F, NAA50, RPP21, ARMC7, SNW1, UBE2M, CARS1, RPL32,
CRKL, SF3A3, AARS1, EIF2B2, RPAP1, RBM39, RBMX, MCM2, POLR2C, UBTF, PRC1, ALG1, CDK1, GINS2, DDX49, TTC27, POLR3A, LUC7L3, FAU, RPS5, NOP56, PRPF4, MAK16, SIN3A, NSA2,
RPS21, PCYT1A, SART3, ATP6V1C1, KIN, LAS1L, HSPA13, RPL26, SMU1, RBX1, ADSL, DENR, EIF3A, AFG3L2, NCBP1, RPP38, IGBP1, XRCC6, NUDT21, RPL36A, ARL2, ELP1, CAPZB, ECD, RINT1,
RHEB, COPS2, DKC1, EFTUD2, UPF2, INTS9, GTF2E1, LSM7, NDE1, EFL1, TSR2, TRIAP1, NEDD1, TSG101, SACM1L, RPL7, SNUPN, CIAO1, SPDL1, POLR3K, TOP1, PKMYT1, ABCB7, MED4, NUP85,
TARS1, MPHOSPH10, CDC7, DYNLRB1, TBCB, NAT10, WDR70, EIF3D, H2AC14, TOP3A, ATR, PSMB5, POLR1B, RAD51, PSMB3, YPEL5, LARS1, PSMD12, AK6, PPIL2, DUT, PFDN6, ALYREF, VCP, PRPF40A,
H2BC3, PDCD2, CHMP2A, BUB3, CDK4, ATP6V1H, SS18L2, RFC5, SNRPB, PCID2, HNRNPU, SKP1, PPP1R11, HAUS3, DHX33, RSL1D1, CLP1, PDCD7, SEC13, PFDN2, SUPT16H, RPS16, GSPT1, TBL3, PSMA7,
TP53RK, TONSL, H3C13, LCE2A, MED22, PRAMEF5, RPA2, NCBP2, DPH3, RPS24, LSM4, SNRNP200, TTC1, RCL1, CHEK1, EIF4E, TOPBP1, PSMC6, SUPT5H, CDK9, DDX54, MTBP, ERH, HAUS5, NOL6,
NUTF2, SAE1, COPG1, CDC16, NIFK, PSMC4, RSL24D1, PCBP2, DDX21, NUCLEOLIN, RTCB, PAK1IP1, CDC123, SRBD1, PAM16, SLC9B1, VARS1, POLD2, UROD, ATP6V1E1, ISCU, MED28, FARSA, HSPE1, BUD23,
METTL16, UPF1, RBM22, MCM5, FARSB, ELL, DHX9, NUP88, GNL3, MCM6, VPS28, TAF1B, RPL10A, POLR2I, SNAPC4, RABGGTB, FOXL2, ATP6V1B2, SLC35B1, TOMM22, ACTR2, RBBP4, SRSF1, CENPE, TUBA1B,
CDC37, SNRNP25, HARS1, GTF2A2, VPS26A, EIF3I, TUT1, PLGLB2, AQR, UTP25, LRRC37A3, INTS11, KAT8, PWP2, PLRG1, PPIL4, ELP5, U2AF1, HAUS1, GUK1, PSMD6, CDC23, CDC45, AMY1B, ZBTB35,
VPS16, DHX16, RPL14, PPP4C, SON, SNRPD2, CCT2, WARS1, TXNL4A, SNF8, SF3A2, RPS9, RPL18, QARS1, EIF2B4, COPA, SEH1L, INTS7, PPP1R10, PSMB2, TOE1, SDAD1, UBE2H, RPL35, GTF2E2,
POLR2E, POLR3C, COPS6, PABPN1, COPS8, PPP1R7, IMP3, RPL4, WDR18, ARFRP1, ARCN1, RPF2, EXOSC2, XPO1, DDX51, CWC22, CHMP7, SLU7, YJU2, ELOC, IDH3A, SF3A1, MED14, SFPQ, SNRNP35,
DDX18, DDX10, ELOB, SNRNP27, RBM25, NUP93, PRPF8, URI1, RARS1, UFD1, POLR2D, DDX20, SUPT6H, GMPPB, EIF2B3, KRTAP4-11, FECH, KARS1, DNMT1, EIF4A1, PSMD3, SSRP1, SYMPK, INTS4, POLR1C,
PRIM1, GOLGA6B, MED31, NAPA, LONP1, U2AF2, STT3A, POP4, RAB10, ACTL6A, UTP20, RPS13, SUMO2, DHX15, COPE, BUD31, CINP, SMC1A, CCT7, CSTF3, ATP6AP2, NRDE2, H2AC17, CPSF2, PSMD13,
IFITM3, POLR2L, NVL, NUP133, UBIAD1, NUP214, ABT1, PGAM4, RNMT, PNO1, ELP3, SNAPC2, BRF2, RFC3, RPL13A, RPL22, SNAPC1, NUP160, SSU72, GART, RAC1, HSP90B1, WDR77, NUF2, EIF2B5,
MED27, SENP6, TPT1, H2BC4, PPP1CB, NUP50, ATP6V1G1, XRCC5, NCAPG, WDR75, DHFR2, KPNB1, LSG1, GNL2, NMD3, MCM4, DONSON, TUBGCP3, NAA15, ELP4, BRIX1, RFC4, KRR1, CCNC, PSMA5,
DBF4, TNPO3, CHAF1B, KRTAP9-4, WDR7, GRPEL1, TUBG1, MVK, OGT, NSF, TRAPPC1, BAP1, ZNHIT2, PSMG3, AP1S2, FNTB, SGO1, PGGT1B, SF3B1, PISD, CFAP298, RPLP0, RRM2, NRF1, CRCP,
PPP2R1A, HCFC1, RPSA, ELAC2, EXOSC7, ANKLE2, IGF1R, CDC20, RBBP5, TUBA1C, CSNK2B, PSMB7, OPA1, NUS1, EIF6, SAMM50, DDB1, PMPCA, SNRPB2, TRAPPC8, CHERP, DDX41, RPL27, EIF2S3, RRS1,
CIAO2B, NOL7, RHOA, RAMAC, NOB1, NDUFAB1, UTP15, GET1, OSGEP, DDX47, YAE1, FDX2, GGTLC2, CLNS1A, RRP9, ACTR10, CNOT3, TUBGCP4, ZPR1, DHX8, ANAPC2, NIP7, EPRS1, PES1, GRB2,
U2SURP, CFL1, RPL35A, CDK11A, BCLAF1, ELP2, SPCS3, ALDOA, ATXN10, IMP4, GPKOW, SSX4, MTREX, SNRNP70, OSTC, TPRKB, FOSL1, TRRAP, KRTAP5-10, URM1, BRF1, VDAC1, SAP30BP, POLE, CCND1,
BCL2L1, CDT1, EXOSC3, SDHC, UTP11, HMGCR, AAMP, NRBP1, CTU1, SEC61G, THAP5, STX18, RIOK2, PSMD4, DNAJA3, CHAF1A, PSMD14, RPS2, YJU2B, DIMT1, NOC4L, KIF2A, MMS22L, FNTA, INCENP,
MESD, ILF3, TAF12, SNRNP48, RPS6, EIF1, GBE1, ATP6V1D, POLE2, KRTAP5-6, DYNC1H1, EIF2S1, BTAF1, DNAJC17, CDC6, H2BC6, SLC7A5, COPZ1, CCT5, FPGS, GBF1, AHCTF1, DCTN4, TIMM10, MYH9,
PMF1-BGLAP, NDC1, SYS1, CHCHD4, SHOC2, EXOSC9, RBM17, MAX, SMC4, GEMIN5, CHMP6, SEM1, RPL7A, SNAPC3, GTF2H2C, SMC3, LIMS3, TAF1C, VPS37A, ZCRB1, ITGB5, RBBP6, THOC5, BYSL, PCBP1,
NAA20, NFS1, LCE1F, NDOR1, SDE2, ATP6V1F, NKAP, TOMM40, TRMT5, MYBBP1A, GYPE, TBCD, RFC2, MFN2, TLK2, CUL3, TAMM41, DHX35, FBXO5, RPL7L1, TRPM7, HAUS6, SMNDC1, TXNL4B, YBX1,
GNL3L, RAD21, WDR82, PPP1CA, TMA16, GTF3C2, NEK3, DDX59, RACGAP1, CENPC, BCAS2, NAA10, MCM3, BMS1, MASTL, NGDN, BCCIP, POLD3, CMPK1, H2BC11, RAE1, GTF2F2, GOLGA6A, MT1E, KRTAP9-6,
BUB1B, RPS25, NOC2L, UBA1, DCTN5, TPX2, POLR3H, DPAGT1, MTOR, UBA2, CDK7, RBMX2, ZNF844, CDC73, POP7, LSM11, PSMA4, PRPF38B, ERVW-1, EIF3H, ALG10, AFG2B, RNF113A, AKIRIN2, PWP1,
MAEA, UBE2L3, LTV1, SF3B2, CENPU, TEX10, PSMD1, FCF1, GARS1, INTS8, CHMP4B, YEATS4, METAP2, PTPN11, LCE2C, ERCC2, RNGTT, CPSF1, NOP10, TXN, H3-4, STK3, RPS27A, TRAPPC5, UBAP1,
ANAPC4, ZC3H8, PREB, ZNF407, ABCF1, EIF3M, RPP40, INTS3, ZNF706, FBL, ARHGAP11A, PYROXD1, NUBP2, ESF1, TAF1A, TUBGCP2, GPN1, CDC42, MED18, BRD4, VHL, ANAPC1, NHP2, TRAPPC11, XRCC3,
ATP5MG, KANSL2, HSCB, PDCD11, GPN3, HNRNPC, WDR3, ATP6AP1, NUDT4, NUP205, USPL1, AKTIP, TFIP11, HAUS7, NOL10, VMP1, PIK3C3, CHMP3, EIF5, NFYC, SKA1, ATP1A1, MED30, UBE2W, CENPK,
SPNS1, ACAT1, MICOS10, EXOSC5, CEBPZ, NUP98, TFRC, RWDD4, VIRMA, NUDC, EIF3E, EAPP, CALM2, SOD2, RPE, CTCF, MEPCE, GRWD1, ZNF207, CFAP20, CACTIN, TCOF1, TSEN54, RPL24, RRP1,
CIMAP3, AKR1B15, NLE1, LEMD2, PHAX, RGS13, ATP6V0B, TAF6, ORC1, CSTF1, GFPT1, ATP5F1A, LETM1, UBB, H2AJ, PPP1R2, SAP18, SLC39A7, RPL38, DDX6, PRAMEF22, THAP1, KRTAP21-1, NDC80, SINHCAF,
SLC25A3, SCD, ALG14, ARHGAP11B, BOP1, TBP, PIK3CA, RPP14, MTMR2, TAF1, DEXI, YKT6, GPS1, NUP43, RPL28, CPSF6, TIMELESS, TRAPPC2, EIF5AL1, NPM1, NPAT, H2BC8, SRP14, NT5C3A, ABHD17B,
PPA1, HAUS4, ISY1, SMC5, PFDN1, RAB7A, PGS1, USP36, SASS6, SETD1A, RPAIN, SCFD1, TAF5L, ZCCHC9, ECT2, CDC26, HMGN5, VPS18, TAF10, DEFB106B, SRRT, LLPH, ALG11, HINFP, SEC63,
CCNH, GTF2A1, LCE2D, WDR26, HTATSF1, PFAS, 729574, PPP1R8, WDR12, M6PR, MED7, RNF20, MAGOH, EIF3C, PA2G4, DNAAF10, EIF5B, EXOSC4, CDC40, SRFBP1, COG3, WDR5, GFER, TIPIN, KRTAP5-11,
PELP1, TSR1, TERF1, SBNO1, GPHRA, NOL9, IMPDH2, ISG20L2, VPS29, GTF2H1, S100G, CNOT1, RHOT1, CCNA2, DR1, AMD1, KRTAP4-2, DYNLL1, EIF3J, GEMIN4, TMEM258, TTI2, LMO4, CENPW, DHX38,
EIF2S2, ARPC3, LYRM7, THG1L, SERPINB5, EXOC2, PNISR, FCGR1BP, RPS10, UBE2D2, TMEM183A, CRCT1, CCDC86, KANSL3, LCE1A, SUGT1, MAU2, LDHA, ARHGEF5, OGDH, HSPA8, PPP1R14B, TCEAL7, RHOQ, ETF1,
PSMG1, RICTOR, ZNG1A, VRK1, UTP18, PRPF6, H2BC13, POMP, MIS12, RPTOR, SKA2, KIF4A, NIPBL, EXOC3, TIMM44, FBLIM1, UFC1, HNRNPA1, PGD, ATXN7L3, MBTPS2, UTP23, ATP5F1D, MRPL34, PFN1,
MOCS3, SRPRA, NOPCHAP1, SLC25A5, HMHB1, LAGE3, ANAPC5, OTOP1, ASH2L, BRD7, RTF1, CENPN, RBMXL1, AATF, UBE2V1, PSMD8, CWF19L2, SUDS3, KRTAP4-8, MED9, CCDC82, YWHAE, GMNN, PMF1, SPDYE1,
ERGIC2, DDX46, PSMC1, MZT1, EED, HAUS8, WNK1, EXOSC1, VCX2, NDUFC2-KCTD14, UBA5, UGT2B7, NSL1, CFLAR, UTP4, WTAP, IQCB1, COX7B, H2AC16, VMA22, ST3GAL6, KRT86, SMG6, MED12, HYPK,
TIMM13, ZNF486, NRBF2, GPATCH1, SLC7A6OS, INTS5, CMC1, POLR1H, TRIM49D1, DPY30, POP1, UFL1, EMC3, ADH5, EIF3CL, ICE1, FIP1L1, XRN1, POM121C, ANLN, COPS4, TCERG1, TARDBP, GTF3A, HNRNPF,
MRPS21, HEPN1, ATRIP, PRDX3, WDR24, RBM19, ESS2, NDUFB10, TRIM49, CSTA, AP2M1, UTP6, GINS3, SART1, DNM2, DOHH, CD86, DCTN3, SPIN2A, GBP5, TNPO1, CERS2, PRMT5, WDR36, INTS12,
FANCM, ARHGEF35, P2RY10, OSBP, EXOSC8, ZNF662, GGTLC1, EGR2, WDR83, HGS, H2BC15, RPS6KB1, PNPT1, POTEJ, CLASRP, PNN, IARS2, C19orf53, TMOD3, RPAP2, TGS1, SNAP23, C18orf32, PPP1R15B, FAM32A,
SLC38A2, USP17L10, HSPA5, POLR1A, DHPS, C1orf87, PPCS, SLC25A31, RNPS1, ADSS2, SSX5, NOL8, KTI12, DGCR8, WFDC9, ANAPC11, GATA6, DIS3, TPTE, FSAF1, CEP104, COG1, ITGAV, UQCRH, ZNF429,
STRADB, ATP5F1C, ZNF335, TELO2, BRAT1, PSMD7, GEMIN7, DCTN2, RBM8A, TUBGCP5, NSUN7, C1D, H2BC5, MBTPS1, AIRIM, RRP15, ZNRD2, MMS19, ALG10B, NME2, WDR46, BANP, RRAGC, KRTAP5-8, SHQ1,
TANGO6, PPIP5K2, HGF, RABGGTA, DMAP1, NELFA, MOB4, NOP14, AKR1D1, KRTAP5-1, VMA12, TAF6L, HJURP, NELFE, ELMO2, HMMR, MTHFD1, NUP107, RFT1, HMGA1, SLF1, HPR, NOM1, XCL1, USP10,
MED19, HIGD2A, CNOT7, EXOC5, HIGD1A, CDCA5, TINF2, TSEN2, RPRD1B, URB1, PMM2, ZNF559, ZNF35, RABL2A, NXT1, NOP53, SLC35A3, NCAPH, SSB, PABPC1, TIMM22, NUDCD3, TIMM9, HIBCH, ACTR1A,
WBP1, FGG, DMRTC1, ITIH1, HNRNPM, ATP5PO, TRIM61, BCAP29, LSM10, SLC25A38, ZNF574, HPGDS, IL18, MLX, MIOS, C9orf78, SLTM, ZNF730, PGK1, DRD5, CNTN1, GLRX, TBL1XR1, CENPI, KRTAP5-5,
NISCH, RAD1, FCER1A, NDUFB3, TSEN15, PRR13, EEF1B2, TPR, ACTR3C, ARPC4, MED10, ACTB, PKM, TOMM7, PARL, EIF1AD, MRPL36, VTI1B, METTL23, H2AC12, YES1, NOL11, GTF2H4, MYO10, GCA,
UBR5, KPNA4, LSM6, POLR3E, OXA1L, ALG13, PMPCB, RAD17, TTI1, IFNA21, ZMAT2, SEL1L, PAF1, PCBD1, RPN2, PAG1, GCNT3, UBE2N, LIN52, ZNF98, EMC7, H4C3, ARPC2, GTF3C1, URB2,
RPL26L1, PSMG2, KCNC1, SYF2, CCAR1, PIGY, CCDC59, OLA1, MPI, MRTO4, DDX27, TBCC, TRA2B, ZNF569, ESPL1, SAAL1, ARGLU1, EEF1G, SCYL1, RMP64, FLII, SCAF1, GKAP1, HDAC3, VBP1,
CCDC69, NUP58, RAD51C, HSPB7, CFAP410, CTNNB1, CRLS1, NOP9, COL11A2, SMAGP, WDR73, ERVV-1, ZNF593, RMI1, TBCA, MED29, LCE3D, ALOX5, HAUS2, THRSP, MYL12A, PIGC, MAP3K7, RNASEK, RNPC3,
PTK2, EEF2KMT, PPP4R2, INTS10, HNRNPH1, ZNF284, CFHR3, RPL37, H2AC6, SMC2, GTF2H2, KDELR3, SLC44A5, SDHB, VMA21, NAPRT, PLEKHM1, SMAD6, VPS35, CDK2, ATP5PD, OTUD4, PTPA, VPS52, NUP62,
SKA3, LCE5A, ELOF1, DOCK5, TSC22D2, SPATA4, SNAPC5, NHERF4, SPCS2, PSMD2, FTSJ3, AZIN1, RBSN, ABRAXAS1
